# CPC006 NCIH2073 6H-7b-cis-10.0

Organism: Homo sapiens
Source: Enrichr library LINCS L1000 Chem Pert
Set type: genes differentially expressed after treatment with a drug or compound
Resource: https://clue.io/

Up-regulated or higher (45):
AAGAB, ACTL7A, AFF1, ALOX5AP, AOAH, APOE, ARHGDIA, ARID1A, AVP, BHMT2, BMP3, CACNB2, CCDC25, CCKBR, CCNA2, CD33, CD40, COMMD4, DDB2, DMWD, DTL, DYNC1LI2, EIF4G3, EPOR, ERG28,
FAM53B, FN1, HBS1L, HSPA1A, IGHM, JAK3, LCN2, NCK2, NOLC1, NRF1, NSMAF, PAGR1, PAX8, PHGDH, PLEKHH3, PROS1, PTK2B, TMEM230, USP22, XIST

Down-regulated or lower (52):
- LINC00652 (long independently transcribed non-coding RNA 652)
- TNIP1 (TNFAIP3 interacting protein 1)
- SLC30A10 (solute carrier family 30 member 10)
- ASXL2 (ASXL transcriptional regulator 2)
- CFLAR (CASP8 and FADD like apoptosis regulator)
- ZNF821 (zinc finger protein 821)
- DPT (dermatopontin)
- BBS4 (Bardet-Biedl syndrome 4)
- CCL5 (C-C motif chemokine ligand 5)
- CRHR2 (corticotropin releasing hormone receptor 2)
- LPGAT1 (lysophosphatidylglycerol acyltransferase 1)
- FDFT1 (farnesyl-diphosphate farnesyltransferase 1)
- EFCAB11 (EF-hand calcium binding domain 11)
- URI1 (URI1 prefoldin like chaperone)
- RNASEH2A (ribonuclease H2 subunit A)
- DICER1 (dicer 1, ribonuclease III)
- CD3E (CD3 epsilon subunit of T-cell receptor complex)
- ZNF83 (zinc finger protein 83)
- EPAS1 (endothelial PAS domain protein 1)
- ABI2 (abl interactor 2)
- AURKA (aurora kinase A)
- COLGALT2 (collagen beta(1-O)galactosyltransferase 2)
- CD8B (CD8 subunit beta)
- SNAPC3 (small nuclear RNA activating complex polypeptide 3)
- DKK3 (dickkopf Wnt signaling pathway inhibitor 3)
- XBP1 (X-box binding protein 1)
- JADE2 (jade family PHD finger 2)
- COBLL1 (cordon-bleu WH2 repeat protein like 1)
- GYG2 (glycogenin 2)
- CHIC2 (cysteine rich hydrophobic domain 2)
- AP1M2 (adaptor related protein complex 1 subunit mu 2)
- FKBP14 (FKBP prolyl isomerase 14)
- NOTCH1 (notch receptor 1)
- EED (embryonic ectoderm development)
- SPINK2 (serine peptidase inhibitor Kazal type 2)
- ESR1 (estrogen receptor 1)
- CDK16 (cyclin dependent kinase 16)
- CD207 (CD207 molecule)
- FXYD7 (FXYD domain containing ion transport regulator 7)
- RREB1 (ras responsive element binding protein 1)
- STAT5B (signal transducer and activator of transcription 5B)
- SLC38A6 (solute carrier family 38 member 6)
- PLP1 (proteolipid protein 1)
- PTPN21 (protein tyrosine phosphatase non-receptor type 21)
- PLXDC1 (plexin domain containing 1)
- LINC01565 (long independently transcribed non-coding RNA 1565)
- RFPL2 (ret finger protein like 2)
- CSGALNACT2 (chondroitin sulfate N-acetylgalactosaminyltransferase 2)
- EXOC6B (exocyst complex component 6B)
- HS6ST1 (heparan sulfate 6-O-sulfotransferase 1)
- OGDH (oxoglutarate dehydrogenase)
- MICALL1 (MICAL like 1)
